# TMEM163

Organism: Homo sapiens
Source: Harmonizome dataset LINCS L1000 CMAP CRISPR Knockout Consensus Signatures
Set type: gene perturbation
Association: gene-gene associations by differential expression of gene A following perturbation of gene B
Measurement: gene expression by L1000 assay

transmembrane protein 163 (NCBI Entrez Gene Database, 81615)

Increased expression (250):
ZDHHC6, GNAS, LTF, TACSTD2, LYZ, MECOM, ID1, PRDX2, RGCC, S100A2, ASPH, SNCA, SERPINA1, ANXA3, SIRT3, GPC3, ALOX5, DKK1, FHL1, SLPI, MGP, IL6ST, TGFBR2, ASAP1, CFI,
ANO10, CNTN1, CXCL8, MMP2, S100P, MPZL2, IFITM3, AUTS2, ID4, SPARC, G0S2, BTBD3, NQO2, SPRR3, SPRY1, HACD3, FLRT3, TCN1, CADPS2, FGG, MSMO1, RPS6KA2, RNF130, ID2, SELENOP,
S100A8, ARHGDIB, LMO2, ANPEP, SCD, NDUFB6, NR2F1, ORM1, CDH5, MET, LUM, ACAT2, DCHS1, PGD, C7, MOXD1, TGM2, PITX1, PLTP, HP, SMARCA1, SNX7, ITGA6, CARMIL1, POLR2L,
APOB, MSL1, LHFPL6, CD52, KRT17, A2M, VPS72, IDE, HYAL1, BGN, GLUL, CLDN10, ALB, AURKB, TMT1A, CD200, BCL6, EIF4G1, CD53, RAB13, RCN2, CYTL1, MTUS1, PRNP, CX3CL1,
LAPTM5, LAMB1, TCF4, GJA1, AQP5, CD69, CETN2, TMEM230, CADM1, NHERF1, YIPF5, H1-0, GRHPR, F13A1, FBN2, GATM, MPO, RPS26, TFDP1, MUC5AC, BCAT1, TWSG1, HLA-DPA1, KRT13, WFDC2,
EML4, HEY1, GABRE, CEACAM1, SORL1, ACP6, SHB, FRMD4B, CP, C5AR1, TMEM204, PFKFB3, CBFB, PLEK, CCDC85B, MFAP4, NELL1, IL1RN, COX7B, TIMP3, ATP1A2, SRGN, CD93, TPM4, KRT18,
GOLM1, HIGD1A, KIF20A, ASNSD1, ABLIM3, ELOVL2, ABLIM1, COL5A2, DLAT, SEC14L1, LDB2, CEACAM8, PDZD2, PNN, CCL14, SRSF1, STOM, GTF2I, EFEMP2, MARCO, CNN3, IDI1, PDIA3, PRDX3, GSTO1,
FZD6, CPA3, DHCR7, ARAP3, EXOC5, ZMYND11, DHRS3, XIC, NFIB, RHOA, PODXL, LRBA, ARHGEF12, CANX, NKTR, ERG, IL1RAP, GET1, RAB23, POLR2D, LMAN1, TIMM9, GASK1B, RPL26, COQ9,
WDFY3, GPX1, SDC2, FCGR3B, HHEX, DEFA4, PTGIS, ENSA, ME2, TRAM1, APOA1, GSTM3, EFEMP1, PTPRE, SORD, IMPA2, FSTL1, VWF, SNRK, NUDT21, TAL1, DCBLD2, CKAP4, COL1A2, TNNI2,
RIC8A, CYP4B1, FMO2, CTSH, GYS1, SPP1, PCLAF, PRKD3, SLC16A5, MS4A3, CPVL, GMFG, PLIN2, LAMC1, TM4SF1, GYG1, FABP7, PLCB1, SLC2A5, CRTC3, NPM1, PEX2, TMEM50B, GOLGA8A, SSR1

Decreased expression (248):
SYNGR3, RPS4Y1, ISG15, APOD, MAP7, TFF3, BASP1, TOX3, CASP10, IFIT1, CDH17, SLC26A3, ZG16, IFI6, PCK1, NEFH, CYP1B1, HSPA2, SLC38A1, SFRP4, FTH1, NVL, SCN3A, SNX11, HEPH,
UGT2B17, KYNU, IFIH1, MS4A12, AOC1, TIMM22, POLG2, TNFRSF17, E2F2, HERC6, SYT1, AQP8, IER5, PUF60, NT5E, SATB2, HERC5, MX1, HSPA1A, CD38, IFI27, RSAD2, SCGB2A2, ADAMDEC1, PDGFRA,
ISG20, CLCA1, CMAHP, TUFT1, AMIGO2, OSR2, MX2, H1-2, LEFTY1, COMP, GALC, CXCL10, UBE2L6, CRABP1, LGALS9, ABCG2, GAPDH, PDGFRL, COL9A2, PENK, CXCL11, TFF1, H2BC5, GREM1, CLDN8,
HOXC6, MYB, BTG1, CD1E, GADD45A, CDC20, CEACAM7, INA, DNAJB2, PARP12, EFHD1, KRAS, IKBKE, DNAJC6, MUC2, IPO13, NDRG1, BIRC3, GUCA2A, TMPRSS2, KRT20, USP7, DIPK1A, CLCA4, TAC1,
MT1X, TXNIP, SLC39A8, ATP8A1, RCAN1, STMN4, CCNG2, CCL8, HOXC10, CXCL5, GPA33, GGT1, JUP, TDRD7, JUNB, PROM1, NOP53, DSP, NPR3, ANKRD10, FABP1, GEM, NID2, SLC26A2, KLF4,
TPSAB1, DEGS1, TPD52, CYP27B1, PNMA8A, LRRC19, SLC3A1, SCGB1D2, PLPPR1, SLC27A2, ACSM3, BIK, H2BC12, IRS2, SI, CD1B, PNMA2, ATF3, TRIM36, MLF1, DNAJB14, JCHAIN, SPAG1, ALOX15B, SSX1,
DDX60, GLB1L2, DNAJC12, LMNA, LITAF, TMEM176B, APOBEC3B, MT1M, HDAC9, HSPH1, CLGN, MUC4, RAB11FIP1, VPS41, EAF2, CRYBG1, CES3, MEP1A, GCG, CCL5, NUPR1, UST, LY75, PTPRN2, STC1,
ZNF124, IFI35, MINK1, ZBTB10, PCP4, PDK4, CXCL3, OASL, CILP, ITM2C, ARHGAP17, ANXA13, MYCL, TMEM158, PIGR, OAS2, RRAS2, CDC50A, PLCL2, CREBL2, DDX3X, SCPEP1, IL7, PPP1R14D, PTGER4,
CRYM, DPEP1, CDH1, SOCS1, GSE1, PHLDA2, USP18, P4HA1, LGALS4, PTK2B, IFIT3, MT1G, TRIM14, KLK5, SLC5A6, INAVA, CA12, CTSD, CD79A, IFIT2, CD7, PSAP, TM4SF20, CHEK2, ATP8B4,
SMPDL3A, ADAP1, NOX1, RELB, SEPTIN11, FCGBP, HHLA2, CD177, AGO3, RTP4, CRYAB, TSPAN12, GAS6, NPIPB3, NLRP2, CD4, GUCA2B, RNF19B, CDX1, AP1M2, CALCOCO2, CSGALNACT1, IRF7

Link: https://ncbi.nlm.nih.gov/gene/81615
